# CRCGN015_MCF10A_48H:N20

Organism: Homo sapiens
Source: Harmonizome dataset Carcinogenome Chemical Perturbation Carcinogenicity Signatures
Set type: small molecule perturbation
Association: gene-small molecule perturbation associations by differential expression of gene following small molecule perturbation
Measurement: gene expression by L1000 assay

DMSO perturbation at 48 h in MCF10A (Carcinogenome)

Increased expression (6):
- ABCC5 (ATP binding cassette subfamily C member 5)
- FBXL12 (F-box and leucine rich repeat protein 12)
- GRWD1 (glutamate rich WD repeat containing 1)
- MAP7 (microtubule associated protein 7)
- MAPK9 (mitogen-activated protein kinase 9)
- PROS1 (protein S)

Decreased expression (8):
S100A8, KRT14, MT2A, GOLT1B, PCNA, TNFRSF21, RECQL, CMAS
